Organism: Homo sapiens
Source: Harmonizome dataset Tahoe Therapeutics Tahoe 100M Perturbation Atlas
Set type: drug perturbation
Association: gene-drug perturbation associations by differential expression of gene following drug perturbation
Measurement: gene expression by RNA-seq

Increased expression (91):
SEMA3A, EFNA5, MATR3, GBE1, NPM1, HNRNPC, GLS2, OGA, YAP1, IGF2, TPST1, NAMPT, VMP1, LUC7L3, DST, ATXN1, HSP90AB1, PTK2, MBNL1, TBL1XR1, ASPH, IGFBP3, LAMB3, SPTBN1, RERE,
RORA, PLOD2, IMMP2L, NAP1L1, AGAP1, ERRFI1, BIRC6, CD55, EXT1, MKLN1, TAX1BP1, DCBLD2, POTEF, SERPINE1, LCORL, HERC4, POLR2A, VCL, RPL31, PDE10A, MED13L, LRRFIP1, PGK1, RABGEF1, ZSWIM6,
TXNRD1, ERO1A, AKAP9, RICTOR, YBX3, NDRG1, FNDC3B, NF1, ARB2A, USP34, PDE4D, ELL2, ARRDC3, AHNAK, GPRC5A, MYO6, SND1, NKD1, NFAT5, HSP90AA1, RAB7A, TOP1, SQSTM1, SLC38A1, GPC6,
HSPD1, SMYD3, RBM39, RPL35A, TNRC6B, NCOA3, ASCC3, TRIO, DLG1, RPL11, RUNX1, MAP4, ZFAND3, PRRC2C, IGF2BP2, ARHGAP5

Decreased expression (85):
TMSB10 PTMA EGFR GAPDH KCNMA1 TTC3 MYO1E RPS6 DSCAM RPL37A RPS12 HLA-B SLTM RPLP1 MMAB MYO10 PRKCA TPT1 THSD4 ARID2 B2M SBF2 CXCL8 RPS16 RPL26
ANKRD12 KANSL1 RPS3 H3-3B KTN1 MT2A ANKHD1 ANXA2 ITGA6 PKM VIM FTH1 ITGB1 KDM2A CD44 FTL RPS27 KMT2E RPL19 RPS19 PIAS1 HSPA5 PABPC1 MACF1 AKAP12
HDAC9 MCL1 MYOF ATP2B1 RPL15 HSP90B1 SLC25A37 RPL23 RPL12 LDHA FN1 PDE8A TPM4 LPP PCBP2 ZNF292 FMNL2 YWHAZ RBPJ RPS8 NIPBL EIF1 TANC2 LOC102724023 ERC2
HNRNPA2B1 GOLGA4 JMJD1C EEF2 THOC2 PSD3 RTN4 LMO7 ACTG1 ENO1

Gene list: Hesperidin_NCI-H596
Hesperidin perturbation in NCI-H596 cell line (Tahoe Therapeutics)
